Organism: Mus musculus
Source: Enrichr library RNAseq Automatic GEO Signatures Mouse
Set type: genes differentially expressed between conditions of a GEO RNA-seq study

Up-regulated or higher (250):
Mgp, Zfp286, Gimap9, Gpt2, Sema3a, Gstm1, Ptger2, Mgme1, Tpbg, Ahcyl1, Lipo3, Acta2, Clec4a3, Akirin1, Islr, Gdf3, Xlr3b, Cd59a, C1qtnf5, Atp6v0d2, Fstl1, Nudcd1, Marchf1, Itm2a, Kctd10,
Sack1g, Zyx, Gm28437, Spaca1, Rpl30, Sdc2, Prep, Cers4, Mab21l3, Gm4294, Eef1a2, Prmt5, Sema3e, Ndn, Ctsk, Tceal9, Stau2, Siva1, Tagln, Gm13456, Asnsd1, Gm11868, Tmem167b, Elp2, Maoa,
Rpap3, Ahcy, 4921524J17Rik, Pik3r3, Retnla, B9d1, Pgm2, Cdk2ap2, Ccl8, Efcab7, Pdha1, Rcn3, Clstn3, Siglecg, Rras2, Cbll1, Rpl34, Snap47, Crispld2, Folr2, Fermt2, Lamc2, Nup93, Vill, Hmgn5,
Tinagl1, 2810025M15Rik, Mag, Dok5, Spin4, Layn, Taf9b, Lox, Rbbp5, Tfrc, Mfge8, Rnf181, Lims1, Tmod1, Slc9a4, Ttc21b, Filip1, Ugdh, Evi2a, Decr1, Rnf17, Dlg3, Gng11, Dctn4, Cadm3,
Ddit4, Akr1b8, Smc3, Bex1, Pgm3, Lrrc59, Tceal7, Cul5, Cav1, Cbr2, Serpinf1, Tvp23b, Actr3b, Sparc, Xlr3a, H2bc7, Rhou, Prdm16, Dbn1, Cdk20, Eif1a, Morf4l2, Lilra5, Fgfbp3, Lynx1,
Cnbd2, Hacd4, Stra6, Ppp1ccb, Lrrc49, Marveld2, Maob, Hdac2, Syde1, Azin1, Plscr3, Opa3, Mgll, Psma8, Slc2a10, Fmo1, Hpn, Bgn, Mrc1, Clec1a, Hs6st2, AI413582, Aldh18a1, Gm15459, Btg2,
Ceacam1, Awat1, Fcor, Asic3, Tmem47, Xlr4a, Sphk1, Rpa1, Trpm3, Actg2, Xlr4c, Pitpnb, Gm8797, Aldh1a2, Ldah, Tfpi, Mcm7, Lmcd1, Smc4, Wnt11, Piwil2, Nrap, Clca3a2, Gpc1, Efemp2,
Grap, Nxpe4, Mylk2, Dnajb3, Adamts1, Slc24a5, Sfrp5, Mmp2, Hspb2, Fstl3, Gm8116, Ercc6l, Robo2, Ankrd1, Atp9a, Gpx3, Tmem45a, Srpx, Fbln5, Rarres1, Snn, Hal, Lhpp, Otud6b, Chst2,
Mcam, Fam107b, Tgfb1i1, Zfp747l1, Atpaf2, Fxyd6, Cdc42ep4, Des, Chil3, Xlr4b, Slc2a12, Smim7, Gstp1, Ppp2r1b, Abcg2, Rps4l, Polr2m, Cxcr1, Prmt6, Bst1, Bcat1, Scgb1a1, Mtus2, Gstm2, Lsm8,
Gabarapl1, Lrrc75a, Smim3, Tsen15, Snx7, Rbpms2, H4c17, Mcoln3, Mcfd2, Srebf1, Slc15a2, Cadm1, Lrpap1, Gjb5, Lrg1, Mcub, Myl9, Mxra8, Oaz2, Ttc9, Xlr, Sprr2a2, Lta4h, Orc5, Dstn

Down-regulated or lower (249):
Gm17132, Znrf2, Dgke, Csnk2a1-ps3, Gm5380, Adra2b, Gm17137, Btbd16, Ocstamp, Slc26a1, Ap1s3, Pcsk7, Gm10134, Tmem150c, Top3a, Gm11225, Kdm5d, Mycbp, Glt1d1, Ddb2, Zfp992, Lamb3, Gm20696, Ino80d, Jmjd4,
Gm13722, Ighg3, L1cam, Gm12366, Msh4, Fbxw19, Onecut3, Atl1, Abca1, Ccdc15, Lrrc7, Rpl34-ps1, 4930562C15Rik, Ncald, RP23-281F13.1, Rida, Gm19085, Exph5, Bmp3, 1700109H08Rik, Omg, Gm42785, Pi15, Lsamp, Ogdh,
Grk4, Gm42718, GM10025, Ermard, BC100451, Cd300ld3, Gm5403, Trcg1, Gsdmcl2, GM10038, AC132444.6, Sorl1, Drc1, Cyyr1, Rec114, Zfp488, Megf11, Ano4, Gm29666, Acsm2, Spaca7b, RP24-77E13.10, Tmem72, Polq, Gm44715,
Cplane2, Nt5e, Gm44212, Spaca6, Ttll3, Mast4, Gm37515, Btnl10, Ubr4, Hivep3, GM21897, GM21962, Nyx, Syp, Chrna5, Zfp941, Mthfs, Slc25a18, Prss30, Abca5, Gm11879, Kcnq3, Gm6480, Fam184b, Gm12191,
Uba1y, Prkg1, Rgs9, Cdh23, Pcna-ps2, Acrv1, Ep400, Gm11346, Med13l, Skint4, Ccdc60, Igf1, Gm21244, Cfap251, Glrx2, Rint1, A630073D07Rik, Wfdc3, Itga11, Cd200r2, Pde6h, Pram1, Zfp811, Lmtk2, Spopl,
Rmi2, B3galt2, Tmod2, Ceacam16, H2bc26, Gm5316, Accs, Ifitm7, AC139131.1, Psg23, Gabre, Ugt3a1, Gm45038, Gm43960, Gxylt2, Gramd1b, Pld4, Col20a1, Npffr1, Ctse, Abhd18, Vwa3a, Upb1, Rimbp2, Mgat4c,
Mdn1, Slc13a1, Zc3hav1l, Cux2, Gm6211, Hmg20b, Mpv17l, Ces2b, GM13225, Rrh, GM17615, Alpk1, Ssh1, Cmtm8, Cpa6, Klhl31, Prkcq, Gm8502, Capza1-ps1, Gm42927, Adgrv1, Pde1b, Slc26a3, Lrrc4, Tmem267,
D130007C19Rik, Col23a1, Ypel1, Grk1, GM14548, Tmbim7, Ntn1, Akap13, Mapkbp1, Ggn, Prkcz2, Gm18716, Cd160, Trim17, Adra1a, Erdr1x, Ccl25, 6330409D20Rik, Ptpn22, Mdm4-ps, Gm37102, Ccn3, Rdh12, Abcb4, Or51ab3,
Tbx5, Fam229b, Gm42857, Dnah17, A330044P14RIK, Smcr8, Slc22a19, GM20699, Gm17131, Gm16223, Acer2, Pcp4l1, Ubash3b, Adora1, Sult1a1, 1700128F08Rik, AC182748.3, Cyp4x1, Far2, Prokr2, Phkg1, Dcstamp, Myh7, Col26a1, She,
Clrn1, Gm29288, Ccdc30, Hectd4, Cd24a, E030030I06Rik, Bmal2, Caps2, Trim52, Ttc39a, Phxr4, Acacb, Kcnn2, Alkbh5, Mesp2, Vwf, Tlcd5, Ccr9, Unc13a, Gm20257, Ermap, Sdk2, Homer2, Cpd

Set: Transcriptomes Alkbh5 Peritoneal Macrophages GSE127739 1
Study: GSE127739
